GSE168807_6_v_7_dnmt3a_mouse
Mus musculus (genes given as human orthologs), Harmonizome dataset RummaGEO Gene Perturbation Signatures

control hematopoietic stem cell rna seq strain c57bl/6 wild type age 8 weeks cre driver vav pbs vs dnmt3a ifng hematopoietic stem cell rna seq strain c57bl/6 ko age 8 weeks cre driver vav hsc (RummaGEO, )

Study: GSE168807
Link: https://rummageo.com/term-search?q=GSE168807
Set type: gene perturbation
Association: gene-gene perturbation associations by differential expression of genes across RNA-seq samples from NCBI GEO
Measurement: gene expression by RNA-seq

Increased expression (469):
PLGRKT, KLF6, RTP2, DSC3, AFM, GRK4, ANKRD66, ISG20, IRF7, RFX4, PRR5, CXCL9, NOX1, SNX10, INA, PMFBP1, LDB2, CSMD3, ZNF385B, PCDH11X, DRC11, EFCAB6, DRC10, NUPR1, TRPM8,
FXYD1, GSAP, IL15RA, CDH2, GRIK1, STXBP5, PIM1, INSL6, TEX14, NFIB, LAP3, TGM2, CSPG4, CFAP251, CPNE6, RNF213, SALL3, FRMPD2, FOXF1, RMDN3, CPEB1, DUSP13A, ZCCHC18, FUT8, HTR2C,
SLC6A4, GMFG, PEX11A, GPR15LG, CORT, DNM1, VLDLR, SLC27A5, EML2, NAT14, GALNT14, KCNT1, COL13A1, LYPD6, CEMIP, SYCP1, FOS, ZNF488, POLR3GL, BTG1, PFKP, EIF2AK2, GALK2, CACNA1F, TMEM61,
CCDC25, LANCL3, IL18RAP, OSMR, PLAAT3, ROS1, FAT3, PPP1R14A, POU3F2, PRTG, HKDC1, CHRNB4, CALR3, SPATA21, TM4SF5, WNK2, ATF3, UGCG, HERC6, OR2D2, RASGEF1A, ERC2, NAMPT, LAPTM4B, LY75,
MRPS34, IL18BP, C20orf96, BIRC2, PARP12, IRS1, LGALS9, ERAP1, GRHL1, NPAS1, CXorf65, ANKRD60, PARP14, OR6F1, DUSP8, POU4F1, STAP2, MMP20, ABCC6, CMPK2, MTNR1B, PSME2, CRYAB, LEP, IL6,
SMIM40, FREM1, GGCT, PARP3, NLRC5, COL1A2, ENTHD1, FBN1, NXPE2, NOTCH1, MINAR2, TMEM140, NRG1, TIMP3, PSMB10, CDH13, MTDH, OCM, PSME1, TAP2, F2R, NKAIN2, EGR1, SP100, JUN,
LIF, EGR2, MAU2, MSH4, PTGS2, GNA13, PDPN, WFDC2, APOBEC4, SAMD15, PROX1, PPM1K, FBXL7, SIRAL1, DRC11L, KRT84, VRTN, TOX2, MEIOB, FMO2, TP63, RIGI, IL18R1, PARP9, ART1,
IFIT2, KCNK7, CCL19, SLAMF8, NINJ2, PDGFC, NMNAT2, RUBCNL, USP51, STX1B, MUC1, SNAP25, GABRA1, NLGN3, FAS, STAT1, STKLD1, USP18, RYR3, TMEM139, FGFR2, B4GALNT3, MYT1L, CSF2RB, PLEKHB1,
OR6K6, SCLY, TNC, SLC4A8, ST6GALNAC5, ANO9, ZNFX1, CAMK4, EEIG1, WARS1, UBXN10, ADCY1, TMED9, PCDHGA4, CDH7, IGF2BP1, IDO1, IDNK, RINT1, GREP1, LAMP2, ABLIM2, B3GNT5, CFAP69, GPX5,
CYTIP, ADGRF3, SPMIP6, MYO3A, IL17C, EDNRA, RAB3B, IL12RB1, CWH43, RMI2, BATF2, SLC7A3, CAPS2, FSD1, LURAP1L, CALHM5, OLFML1, SORCS1, MINPP1, PARM1, NOC4L, OR51F2, TAPBP, PSMB8, MITD1,
RP1, KLF4, GFRAL, STEAP1, ALLC, VCPIP1, TUBB3, SFRP1, IRF1, SAMD7, CSF1, TRAF5, S100A16, GPR179, STAT2, PLAC9, CHGB, FAM135B, XAF1, VPS54, RNF31, HOXD4, PGPEP1L, SCFD1, ID4,
SEMA3G, MYLK2, IRF8, NOXRED1, ZUP1, MORC1, IRF9, DAXX, PCDHGA11, TNFSF10, ARID5A, LAMP5, GIMAP4, STAT3, RGR, SIAH3, LRATD2, UBA7, PPA1, SLC17A1, ZC3HAV1, NIPAL2, SAMD9L, ART3, IL27,
BECN2, SHISA4, SAMHD1, SERPINH1, ISG15, JAKMIP3, SERPINF2, NOPCHAP1, ZFP36, SLC34A1, ICOSLG, SPMAP2L, GRIN2B, SORCS3, PFKFB3, AVPR1B, PPP3R2, DNAI3, NOL10, PLCH1, SPSB1, TAAR5, TMEM114, ADGB, APOL6,
UBE2L6, IKZF4, CD274, TDRD5, GPC4, YOD1, IL40, ENPEP, SPESP1, GNB4, KCNH8, ADAR, TMEFF1, DENND4A, TLCD3B, GATA3, LITAF, BST2, RASGEF1C, CFAP206, MSLN, STPG3, CFAP95, FITM1, MYRFL,
ZNF541, SERPING1, C19orf67, NOS3, ACSM5, CRMP1, HPN, HPCA, FGF9, ADGRL3, ZFP1, TTLL6, CIMAP1A, PSMB9, MINAR1, OR52D1, NRAS, TRIM56, ADAMTS7, RAF1, SPDEF, RIPOR3, FAM163A, DUSP1, DHX58,
MPZL3, TAP1, UBE2U, CALHM6, POU3F1, MYPN, PACSIN1, NOD1, RND1, OAS3, CRB1, GJB6, PADI6, PARP11, IFI35, KYAT3, RGS1, NTS, AKAP3, LIN7A, CCL2, BMP6, DTX3L, C14orf39, SOCS1,
SIT1, ROCK1, FIGLA, TMEM236, MYO1E, NMI, TAPBPL, CHEK2, MEIOC, IFIH1, TMEM151B, MEI1, BCL3, CLVS2, SLCO5A1, FFAR2, STXBP4, TLR3, STING1, KALRN, TAF7, DMRT1, TRAFD1, OGDHL, SPINK2,
SLC9A2, TRPA1, NLRP6, CAPZA2, OR2H2, RSAD2, OTOGL, TC2N, SLC28A3, ECSCR, PLAC8, CCDC81, CFAP144, NCOA7, ZBTB5, RNF114, ADGRG6, ANK2, TEKT3, SELP, OR6Y1, C10orf67, NANOS1, PARP10, GPR171,
AIDA, ETV2, HSF5, DES, DLGAP1, PPFIA3, RTP4, PSMA1, OR4Q3, PKHD1, EVA1A, CIITA, SHISAL1, RSPO3, APOBEC3H, C17orf67, ATP6V0E2, PRSS8, GGT1

Decreased expression (571):
ABCD2, ABCG1, ABHD14B, ABHD15, ABTB1, ACOT11, ACOT7, ADAMTS10, ADCY7, ADCY9, ADGRE5, ADGRL4, ADPRS, AGFG2, AGPAT2, AGTRAP, AK1, AK4, AK8, ALDH2, ALDH4A1, ALDOA, ALOX5AP, ALS2CL, ANGPT1,
ANKRD10, ANKRD63, ANP32A, ANXA1, ANXA2, ANXA6, APLN, APOBR, ARAP1, ARHGAP45, ARHGAP6, ARHGAP9, ARHGEF18, ARID1B, ARL11, ARPC1B, ARRDC3, ART4, ASL, ATP2A3, ATP6V0A1, B9D2, BAHCC1, BCKDHA, BHLHE40,
BMAL1, BRD3, BRI3BP, C2orf81, C8orf58, CALHM2, CAPNS1, CARD11, CARD19, CAVIN2, CBFA2T3, CBL, CCDC69, CCDC88C, CCDC89, CCL5, CD24, CD27, CD300A, CD300LB, CD34, CD37, CD74, CDC14B, CDKN2C,
CEBPA, CEP19, CEP250, CHD3, CHST12, CHST7, CLN3, CMTM7, CNGB1, COLGALT1, COPE, COQ8A, CORO1A, CORO7, COTL1, COX7A2L, CSF3R, CSK, CTDSPL, CTNNAL1, CXCR4, CXXC5, CYBA, CYFIP2, CYP26B1,
CYTH4, DCAF15, DDX19B, DEDD2, DEF8, DEPP1, DGCR2, DGKZ, DHRS3, DIAPH1, DIDO1, DIPK1B, DMWD, DNASE1, DNMT3A, DOCK5, DOK2, DUSP3, DUSP5, DUSP6, E2F2, EBI3, EFNA1, EGFL7, EIF3B,
EIF4EBP2, ELANE, ELF4, ELK3, EMID1, EMP1, EMP3, ENTPD5, EPHB4, ERLN, ERN1, ESAM, ETV6, EVI2A, EVI2B, EYA2, F2RL3, FADS1, FAM107B, FAM110C, FAM117A, FAM167A, FAM20C, FAM32A, FAM89B,
FBP1, FCN1, FEM1A, FGF3, FGFR3, FGR, FHDC1, FLNA, FLT3, FMNL1, FOXO3, FOXRED2, FUT7, FZD4, GADD45GIP1, GALNT6, GALT, GAPT, GAS2L3, GAS6, GBA2, GCNT2, GDF15, GFI1, GFI1B,
GGA2, GIGYF1, GIMAP1, GJB3, GLUD1, GLUL, GM2A, GMIP, GPR132, GPR160, GPR183, GPSM3, GPX1, GRAMD1B, GRAMD4, GRK2, GRM1, GSR, GTF3C1, GUCY1A1, GYS1, H6PD, HACD4, HDAC7, HEBP1,
HECTD4, HGFAC, HID1, HIP1, HIPK1, HK3, HLF, HS1BP3, HSD11B1, HSD17B10, HSF4, HSH2D, HSPB8, HVCN1, HYAL2, ID2, IDH1, IDH2, IFNGR1, IGF2R, IGFBP4, IL11RA, IL16, IL17RE, IL27RA,
IL4, IMPDH1, INF2, INKA1, INTS11, IRAK3, IRF5, IRF6, ITM2A, ITPR3, ITSN1, IVNS1ABP, KCNAB2, KCNIP3, KDM5B, KIAA1671, KIF21B, KIF5A, KIT, KLHL21, KLHL3, KLHL42, KRT18, KRT80, LAMA5,
LAMTOR4, LAPTM5, LASP1, LAT, LCP1, LEMD2, LFNG, LMCD1, LONRF3, LPGAT1, LPXN, LRRFIP2, LSP1, LSS, LTB4R, LYSMD4, LYST, MAFG, MAN2A2, MAP4K2, MAPK14, MAPRE2, MARCKSL1, MARVELD1, MAST3,
MCCC2, MEF2D, MEPCE, METTL26, MEX3A, MFAP2, MFNG, MGAT1, MICAL1, MLEC, MLLT3, MMP11, MN1, MOB3A, MOGS, MOK, MRAS, MTCL2, MTMR3, MXD4, MYC, MYL10, MYO1F, MYO1G, NAGLU,
NATD1, NCF4, NDRG1, NDUFA13, NEFH, NFAM1, NFE2, NFIC, NHERF1, NHERF2, NHSL3, NINJ1, NME4, NOSIP, NPC1, NWD1, NYNRIN, ORAI1, OSGIN1, PACC1, PAQR5, PAQR7, PARVG, PATZ1, PBX4,
PBXIP1, PCP4L1, PDE4A, PDGFB, PDGFRB, PDXK, PDZD8, PDZK1IP1, PEAR1, PER3, PFKFB4, PGBD1, PGLYRP1, PGPEP1, PHF1, PHGDH, PHLDA2, PHLDB2, PIGQ, PIK3C2B, PINK1, PIP5K1C, PISD, PLCB2, PLCG1,
PLD4, PLEKHG1, PLEKHG5, PLEKHO1, PLEKHO2, PLP2, PLXNB2, PLXNB3, POLM, POR, PPFIBP2, PRDX5, PREX1, PRKACA, PRKAG2, PRKCD, PRKD3, PRMT2IP, PROCR, PRSS57, PSTPIP1, PTGES, PTGS1, PTPN22, PTPN7,
PTPRE, PXN, PXYLP1, QDPR, R3HDM4, RAB31, RAB37, RAB3IL1, RAC2, RACK1, RAMP1, RASA3, RASGRP2, RASL12, RASSF4, RBAK, RBL2, RCC2, RCSD1, REC8, RECK, RENBP, RETREG1, RETREG2, RGS7BP,
RHBDF1, RHOF, RIN2, RIN3, RIPOR1, RIPOR2, RND2, RNF144B, RNF166, RPL18A, RPS14, RPS18, RPS3, RPS6KA1, RPSA, RSRP1, RUFY4, RUNX3, S100A4, S100A6, S1PR4, SALL2, SAMD10, SASH3, SCAMP4,
SCARB1, SELENON, SELPLG, SEPTIN9, SESN1, SFXN3, SGMS1, SGPL1, SGSH, SGSM1, SH2B3, SH2D5, SIDT2, SIGIRR, SLA, SLA2, SLAMF1, SLC12A6, SLC13A2, SLC16A12, SLC17A9, SLC18A1, SLC22A3, SLC25A39, SLC26A11,
SLC27A6, SLC29A1, SLC2A3, SLC35H1, SLC43A2, SLC45A4, SLC48A1, SLC66A2, SLC66A3, SLC67A1, SLC6A13, SLC6A6, SLCO4A1, SLPI, SMAD3, SMAP2, SMARCD2, SMIM3, SMIM5, SMIM7, SMPD2, SORL1, SPECC1, SPI1, SPINT2,
SPNS1, SPNS2, SPNS3, SPOCD1, SPOUT1, SPRED2, SPTBN1, SREBF2, SRSF2, ST3GAL1, STARD5, SUSD3, SWSAP1, SYK, SYNE1, SYT11, SYTL1, TAS1R1, TBC1D10C, TBC1D4, TBC1D8, TBC1D9, TBXA2R, TBXAS1, TCF25,
TEF, TEX264, TGFBI, TGFBR2, TGIF2, TGM5, THSD1, TICAM2, TIMP2, TLCD2, TLN1, TM6SF1, TMEM120A, TMEM131L, TMEM135, TMEM164, TMEM204, TMEM205, TMEM216, TMEM222, TMEM223, TMEM256, TMEM265, TMEM38A, TMEM39B,
TMEM40, TMEM65, TNFAIP8, TNFRSF18, TNFRSF21, TNFSF13, TNIP1, TOB2, TOM1, TP53I11, TPRA1, TPRN, TRAF3IP3, TRIM16, TRIM28, TRIM41, TRPC4AP, TRPC6, TRPV2, TSC22D1, TSPAN14, TSPAN32, TSPAN4, TUBA1A, TUBB6,
UCK1, UNC119, VAMP5, WBP1, WBP1L, WDR5, WEE1, XPC, YPEL2, YWHAZ, ZC3H10, ZFAND5, ZFYVE27, ZKSCAN5, ZMIZ1, ZNF512B, ZNF629, ZNF704, ZNF831, ZSCAN18, ZYX
